Organism: Homo sapiens
Source: CM4AI KOLF21J CRISPRi Gene Perturbation Atlas, Harmonizome

Up-regulated genes (183):
ACE2, ACER1, ACP5, ADAM2, AKR1B10, ALDH3B2, ANKRD23, ANKRD30A, ANKRD34A, APOF, ARG1, ARHGAP1, ARMS2, ARV1, ASB15, ASCC2, ATOH1, ATP9A, BMP8B, BOLL, BRD2, BTBD17, C19orf73, C22orf31, CALHM5,
CD58, CDX2, CEACAM20, CELF3, CEP192, CFAP206, CIAPIN1, CIMIP7, CLDN9, CLEC12A, CLIC3, CNTN6, COG5, COL20A1, CORO6, CRYAA, CSNK2A1, CTAGE9, CXorf65, CYP19A1, CYP2C19, DCAF4L1, DDX50, DIP2B, DKKL1,
DLK1, DMRTC2, DNAH6, DPYSL2, DYNC2I2, DYTN, EDIL3, EFHB, EPB41L4A, ERO1A, EXOC3L4, FOXD4, FOXQ1, GAL3ST1, GALNT2, GALNT5, GARIN6, GATA1, GNRHR, GPX8, GRM2, H2BK1, H2BW1, HBA1, HIGD1C,
HMGB4, HMX3, HPD, IFIT1B, IGFL3, ILDR2, IRF9, ITGB2, KAZALD1, KCNA6, KCNC2, KCNF1, KLK13, KLRG1, L3MBTL4, LIG1, LIMS3, LOC124909439, LSP1, LUZP1, MED12, MRPL23, MTNR1B, MUC22, MYO1A,
NAT16, NFILZ, NLRP6, NPC1L1, NUTM2D, NXPE4, OCM, OOSP2, OR2T8, P2RX2, PARP10, PASD1, PAX9, PENK, PHF7, PIEZO2, PIK3CG, PLET1, PLG, PLGLB2, PLPP4, PPP1R2B, PROK1, PTCD3, PTGIR,
PXT1, RFPL2, RGS11, RHEX, ROCK2, RSPH9, SASH3, SDR16C5, SDSL, SELE, SERPINB3, SERPINC1, SERTM2, SIRT2, SLC36A2, SLC37A1, SLC39A12, SLC39A5, SLC9A3, SLITRK3, SLITRK6, SOX30, SPACA3, SPATA3, SPDEF,
SPHKAP, SPMIP1, SRD5A1, SRMS, SRPK3, SULT2A1, TAL1, TFF2, THAP1, TIMELESS, TINAG, TMCO2, TMEM163, TMEM59, TMIGD1, TNFRSF9, TNFSF10, TNIP3, TOMT, TRAPPC3L, TRIM60, TTC9B, TYRP1, UCP1, VSIR,
VTCN1, WNT8B, XKRX, YARS2, ZC3H14, ZNF266, ZNF32, ZNF503

Silenced gene: BMT2
